LJP005 SKBR3 3H-pelitinib-3.33
Homo sapiens, Enrichr library LINCS L1000 Chem Pert

Set type: genes differentially expressed after treatment with a drug or compound
Resource: https://clue.io/

Up-regulated or higher (34):
- HMOX1 (heme oxygenase 1)
- SCNN1A (sodium channel epithelial 1 subunit alpha)
- BGN (biglycan)
- NT5E (5'-nucleotidase ecto)
- MT1F (metallothionein 1F)
- SPARCL1 (SPARC like 1)
- CA12 (carbonic anhydrase 12)
- PTTG1 (PTTG1 regulator of sister chromatid separation, securin)
- TMT1A (thiol methyltransferase 1A)
- MT1M (metallothionein 1M)
- PLA2G2A (phospholipase A2 group IIA)
- XIST (X inactive specific transcript)
- TSC22D3 (TSC22 domain family member 3)
- PLCB1 (phospholipase C beta 1)
- FEZ1 (fasciculation and elongation protein zeta 1)
- GPM6B (glycoprotein M6B)
- HSPA2 (heat shock protein family A (Hsp70) member 2)
- CFB (complement factor B)
- PAK6 (p21 (RAC1) activated kinase 6)
- TMEM41B (transmembrane protein 41B)
- TSPAN13 (tetraspanin 13)
- SERPINA3 (serpin family A member 3)
- ALDH5A1 (aldehyde dehydrogenase 5 family member A1)
- CD93 (CD93 molecule)
- SERPINB9 (serpin family B member 9)
- HMMR (hyaluronan mediated motility receptor)
- HSPA1A (heat shock protein family A (Hsp70) member 1A)
- CRABP1 (cellular retinoic acid binding protein 1)
- PDE4B (phosphodiesterase 4B)
- TCF4 (transcription factor 4)
- KIF14 (kinesin family member 14)
- CRAT (carnitine O-acetyltransferase)
- MYB (MYB proto-oncogene, transcription factor)
- MT1G (metallothionein 1G)

Down-regulated or lower (27):
- DDX3Y (DEAD-box helicase 3 Y-linked)
- JUN (Jun proto-oncogene, AP-1 transcription factor subunit)
- SRSF7 (serine and arginine rich splicing factor 7)
- BASP1 (brain abundant membrane attached signal protein 1)
- LPAR6 (lysophosphatidic acid receptor 6)
- DHRS9 (dehydrogenase/reductase 9)
- CCL2 (C-C motif chemokine ligand 2)
- THBS1 (thrombospondin 1)
- RRS1 (regulator of ribosome synthesis 1)
- CD24 (CD24 molecule)
- COL1A2 (collagen type I alpha 2 chain)
- CITED2 (Cbp/p300 interacting transactivator with ED-rich tail 2)
- FCGR2B (Fc gamma receptor IIb)
- APEX1 (apurinic/apyrimidinic endodeoxyribonuclease 1)
- PDLIM1 (PDZ and LIM domain 1)
- TLR4 (toll like receptor 4)
- ZFP36L1 (ZFP36 like 1 zinc finger CCCH-type)
- RPS4Y1 (ribosomal protein S4 Y-linked 1)
- MYC (MYC proto-oncogene, bHLH transcription factor)
- SDC2 (syndecan 2)
- RARRES1 (retinoic acid receptor responder 1)
- COL1A1 (collagen type I alpha 1 chain)
- MAT2A (methionine adenosyltransferase 2A)
- LGR5 (leucine rich repeat containing G protein-coupled receptor 5)
- IER3 (immediate early response 3)
- COL3A1 (collagen type III alpha 1 chain)
- EIF4A1 (eukaryotic translation initiation factor 4A1)
